Gene set: Dicer-Microrna-Myc Circuit Hundreds Noncoding GSE55338 1
Species: Mus musculus
Database: Enrichr library RNAseq Automatic GEO Signatures Mouse
Study: GSE55338
Set type: genes differentially expressed between conditions of a GEO RNA-seq study

Up-regulated or higher (250):
9530068E07Rik, AA414768, Abhd12, Acox1, Acp3, Acsf2, Acsl5, Adgrf5, Aebp2, Agk, Ago1, AI464131, Ak4, Ak7, Aldh1b1, Ankib1, Ankrd52, Anln, Anxa2, Arhgef18, Arhgef3, Arnt2, Arrdc3, Asap2, Ash1l,
Aspa, Atrn, Baz2b, Bhmt, Birc3, Bmp2k, Cachd1, Calcoco2, Casp2, Cast, Cc2d1a, Ccdc43, Ccnd2, Ccpg1, Cd24a, Cdh2, Cdk19, Cep170, Cep55, Cfp, Cgas, Chd3, Chmp4c, Clock, Cpe,
Crybg3, Ctnnal1, Ctnnd2, Dazap2, Dcaf6, Ddhd1, Dglucy, Dmgdh, Dnajc21, Dock5, Dock9, Dpp4, Dpysl3, Dsp, Elk4, Emp1, Entpd4, Entpd4b, Erap1, Erbb3, Erlin1, Etl4, Fam174b, Fam20c, Fat2,
Fcgr2b, Fnbp1, Fndc1, Fndc3b, Foxj2, Frmd4b, Frmd6, Fryl, Fstl1, Gdf11, Gjb4, Glis3, Golga1, Golga2, Gpat3, Gpc4, Gpkow, Gprc5a, Gramd1b, Gsdmd, Gstm1, Gsto1, Hhip, Hipk3, Hivep2,
Hormad1, Hp1bp3, Hspb8, Htra1, Il6st, Irak2, Irak3, Irf1, Irf9, Itgav, Itgb4, Itsn2, Kat2b, Kdm3a, Kirrel1, Klk10, Kmt2e, Krt17, Krt42, Lamp2, Lats2, Lgmn, Limch1, Lmo7, Lrrc15,
Lxn, Ly75, Mall, Mbd2, Mdfic, Megf11, Meis2, Mink1, Mmp23, Pfn2, Mrtfb, Msl3, Mtus1, Nmi, Napsa, Ncoa7, Nid1, Ninl, Nipal2, Nipsnap2, Nnmt, Nod1, Notum, Npas2, Os9,
Osbpl3, Parva, Pdgfc, Pdia4, Pecam1, Peg3, Phlpp2, Pipox, Pirt, Pknox2, Pla2g4e, Pla2g7, Plagl1, Plagl2, Plekha2, Plekhh1, Plet1, Pls3, Pof1b, Prdm1, Mbp, Prkch, Prr11, Prss35, Psme2,
Ptgfrn, Ptprj, Pvr, Rab11fip1, Rab11fip5, Rbl2, Rcan3, Reep1, Reep3, Rhob, Rhox6, Rhox9, Rims2, Rin3, Rnf213, Rpl10a-ps1, Rubcnl, S1pr1, Sema5a, Serping1, Sh3gl2, Sh3pxd2a, Sh3pxd2b, Sh3rf2, Sipa1l3,
Skap2, Slc35b4, Slco2a1, Smyd1, Sorl1, Sparc, Sptbn1, St8sia1, Stambp, Stat1, Syde1, Syne2, Tapbp, Tax1bp1, Tbc1d8b, Me1, Tcf7l2, Tead4, Tenm4, Tet3, Tex11, Tgoln1, Tgtp1, Tmem123, Tmem131l,
Tnfrsf21, Tnfrsf8, Tnrc18, Tnrc6a, Tom1l2, Trim47, Trpc6, Trps1, Tuba3a, Twf1, Vax2, Xaf1, Zbp1, Zbtb38, Zc3hav1, Zfp236, Zfp367, Zfp704, Zfp827, Zfp91, Zfta, Zfyve26, Zhx2, Zkscan1, Znfx1

Down-regulated or lower (250):
Lrrc24, Acot2, Gm44911, Mpped1, Gch1, Prtn3, Fam241b, Tmem234, Bgn, Tomm5, Ydjc, Ppm1j, Mmp28, Pdgfb, Acot1, Gtpbp3, Jph3, Irf8, Slc26a10, Srp9, Jph4, Gchfr, Klk8, Nrgn, Zfp365,
Cox7a2, D630023F18Rik, Phpt1, Bola2, Atp5mc3, Aifm3, Nop10, Ndufc1, Fbxo2, Ctnnbip1, Atp5f1e, Nme3, Tspan7, Eras, Tmem141, Glyatl3, Tns2, Plk5, Dnajc19, Pin1, Cib2, Pou2f2, Tdrd5, Igfbp4, Plac8,
Tmem256, Tm4sf5, Pde2a, Psmg3, Dusp4, Axin2, Efs, Slc8a2, Slc38a3, Sfmbt2, AW551984, Rpl22l1, Exoc3l2, Lpin3, Imp3, Nkd2, Klc3, Agap2, Rasl10b, Phlda2, Sh2d3c, Serinc2, B4galt2, Padi3, Timp2,
Plxnd1, Adgrb2, Etv4, Slc25a4, Wdr86, Pabpc4, Crlf1, Atox1, Arhgef25, S1pr2, Siva1, Reep2, Polr3h, Atp1a3, Mrps14, Magel2, Pebp1, Pygm, Tro, Phf5a, Gpx3, Rnd2, Usb1, Necab2, Notch3,
Psma3, Eif4ebp2, Clcnkb, Ca4, Cnn1, Tmem145, Matn3, Pgc, Mettl23, Tbkbp1, Zfp664, Pacsin1, Fam163b, Aatk, Rplp1, Traf4, Vrtn, Ptp4a3, Emilin3, Dctpp1, Arpc4, Tspan13, Tent5b, Emid1, Rragb,
Cnga3, Gap43, Ramp3, Elovl4, Cers4, Snx31, Rangrf, Fkbp11, Mrps17, Trim46, Bmp4, Nutf2-ps1, Pop5, Spink1, Naprt, Chrnb4, Kif1a, Guk1, Dph3, Epor, Dhodh, Nr2f6, Ap3s2, Abhd8, Celf5,
Eno2, Rpl10a, Tmem150a, Lrrc3, Rps20, Rgcc, Pi4k2b, Aqp5, Oprl1, Klhl26, Armcx2, Rasal1, Mpp2, Aqp6, Pgap4, Klf17, Mrpl55, Kcnip2, Rspo1, Epha8, Ndufa2, Sord, Sh2b2, Usp51, Camkv,
Tmem258, Ajm1, Ddt, Them6, Pdxk, Emc6, Asphd2, Cacng6, Timm13, 2310011J03Rik, Spata31d1b, Mzt2, Shank3, Slc5a4b, Kirrel2, Mrpl18, Gm29797, Rims3, Padi1, Asnsd1, Dusp6, Sdhd, Cacna1b, Pou3f1, Coro1a,
Hgh1, Vash2, Tmem121, Mapkapk3, Syp, Arrb1, Rasd2, Fance, Plvap, Cacna1h, Bok, Cpne9, Pld4, Pxt1, Spry1, Ppp1r16b, Pim2, Gdap1l1, Npm3, Anapc11, Yrdc, Dnph1, Timmdc1, Slc9a5, Anpep,
Tspan4, Gm7972, 1500009L16Rik, Kcnj4, Bmp6, Chd5, Slc16a2, Cacna1g, Chst11, Fam78a, Acan, Col6a4, Serpine2, Eef1akmt1, Spry2, S1pr3, Fgfr4, Amn, Coro2a, Rrp36, Wnk2, H2aj, Mpg, Pycard, Phospho1
